# CRCGN015_HEPG2_48H:B24

Organism: Homo sapiens
Source: Harmonizome dataset Carcinogenome Chemical Perturbation Carcinogenicity Signatures
Set type: small molecule perturbation
Association: gene-small molecule perturbation associations by differential expression of gene following small molecule perturbation
Measurement: gene expression by L1000 assay

5-(4-{2-[methyl(2-pyridinyl)amino]ethoxy}benzyl)-1,3-thiazolidine-2,4-dione 11.65 um perturbation at 48 h in HEPG2 (Carcinogenome)

Increased expression (4):
- RFC2 (replication factor C subunit 2)
- ADRB2 (adrenoceptor beta 2)
- DDB2 (damage specific DNA binding protein 2)
- ECH1 (enoyl-CoA hydratase 1)

Decreased expression (9):
- CXADR (CXADR cell adhesion molecule)
- MT1X (metallothionein 1X)
- DDX10 (DEAD-box helicase 10)
- IARS2 (isoleucyl-tRNA synthetase 2, mitochondrial)
- S100P (S100 calcium binding protein P)
- TM9SF3 (transmembrane 9 superfamily member 3)
- MAPKAPK5 (MAPK activated protein kinase 5)
- OSTM1 (osteoclastogenesis associated transmembrane protein 1)
- TOR1B (torsin family 1 member B)
